Organism: Homo sapiens
Source: Harmonizome dataset Carcinogenome Chemical Perturbation Carcinogenicity Signatures
Set type: small molecule perturbation
Association: gene-small molecule perturbation associations by differential expression of gene following small molecule perturbation
Measurement: gene expression by L1000 assay

Increased expression (73):
- ABCC5 (ATP binding cassette subfamily C member 5)
- STIMATE (STIM activating enhancer)
- SLC5A6 (solute carrier family 5 member 6)
- PTGS2 (prostaglandin-endoperoxide synthase 2)
- SPAG4 (sperm associated antigen 4)
- WIF1 (Wnt inhibitory factor 1)
- TCTN1 (tectonic family member 1)
- AGR2 (anterior gradient 2, protein disulphide isomerase family member)
- CNRIP1 (cannabinoid receptor interacting protein 1)
- SRC (SRC proto-oncogene, non-receptor tyrosine kinase)
- STK25 (serine/threonine kinase 25)
- PGAP2 (post-GPI attachment to proteins 2)
- EML3 (EMAP like 3)
- CCDC85B (coiled-coil domain containing 85B)
- TMEM161A (transmembrane protein 161A)
- HBB (hemoglobin subunit beta)
- MNAT1 (MNAT1 component of CDK activating kinase)
- FARP2 (FERM, ARH/RhoGEF and pleckstrin domain protein 2)
- CDC45 (cell division cycle 45)
- TRPM2 (transient receptor potential cation channel subfamily M member 2)
- CCDC81 (coiled-coil domain containing 81)
- NBEAL2 (neurobeachin like 2)
- ST3GAL5 (ST3 beta-galactoside alpha-2,3-sialyltransferase 5)
- RAPGEFL1 (Rap guanine nucleotide exchange factor like 1)
- AHCY (adenosylhomocysteinase)
- IGF2BP2 (insulin like growth factor 2 mRNA binding protein 2)
- IKBKE (inhibitor of nuclear factor kappa B kinase subunit epsilon)
- BLCAP (BLCAP apoptosis inducing factor)
- HBA1 (hemoglobin subunit alpha 1)
- FCHO1 (FCH and mu domain containing endocytic adaptor 1)
- TSPAN4 (tetraspanin 4)
- ADRB2 (adrenoceptor beta 2)
- RFX5 (regulatory factor X5)
- OGDH (oxoglutarate dehydrogenase)
- ENGASE (endo-beta-N-acetylglucosaminidase)
- LCAT (lecithin-cholesterol acyltransferase)
- PSKH1 (protein serine kinase H1)
- GTPBP8 (GTP binding protein 8)
- SLC2A9 (solute carrier family 2 member 9)
- ICMT (isoprenylcysteine carboxyl methyltransferase)
- PLA2G4B (phospholipase A2 group IVB)
- DHRS4 (dehydrogenase/reductase 4)
- PTGIR (prostaglandin I2 receptor)
- MXD3 (MAX dimerization protein 3)
- GLI3 (GLI family zinc finger 3)
- EPHB3 (EPH receptor B3)
- DDX42 (DEAD-box helicase 42)
- FNDC3B (fibronectin type III domain containing 3B)
- RAD54L2 (RAD54 like 2)
- YPEL1 (yippee like 1)
- BBLN (bublin coiled coil protein)
- ABHD4 (abhydrolase domain containing 4, N-acyl phospholipase B)
- KANK1 (KN motif and ankyrin repeat domains 1)
- GHR (growth hormone receptor)
- TIMM17B (translocase of inner mitochondrial membrane 17B)
- MED24 (mediator complex subunit 24)
- PTK2B (protein tyrosine kinase 2 beta)
- LZTR1 (leucine zipper like post translational regulator 1)
- MCM6 (minichromosome maintenance complex component 6)
- INTS11 (integrator complex subunit 11)
- DVL3 (dishevelled segment polarity protein 3)
- WAS (WASP actin nucleation promoting factor)
- NOL3 (nucleolar protein 3)
- LAMA5 (laminin subunit alpha 5)
- FZD7 (frizzled class receptor 7)
- PADI1 (peptidyl arginine deiminase 1)
- TBX21 (T-box transcription factor 21)
- QARS1 (glutaminyl-tRNA synthetase 1)
- TSPOAP1 (TSPO associated protein 1)
- ZNF692 (zinc finger protein 692)
- SCAP (SREBF chaperone)
- PDLIM1 (PDZ and LIM domain 1)
- NPIPB5 (nuclear pore complex interacting protein family member B5)

Decreased expression (85):
HACD3, TM9SF3, GDF15, NGRN, PCCB, ETFB, CCNB2, TRIB3, NPDC1, CDC20, GOLT1B, DNAJA3, MT2A, NT5DC2, KRT14, ANKRD10, DHX29, CDK7, PPP2R3C, CAB39, AARS1, GIN1, ASNS, ARHGAP12, CGRRF1,
CA2, NLRP2B, CCNB1, STAM, PSRC1, MKLN1, ADPRM, WASHC4, MAD2L1BP, CLDND1, SEC24B, PAF1, ATP6V0B, MTFR1, MLLT11, INTS12, BNIP1, ANXA7, HIGD1A, MED28, GTF2A2, ASF1A, IMPA1, TM2D3, AURKA,
RCBTB1, ADI1, FNDC3A, MCTS1, PRKACB, CLK3, KIF20A, UNC50, RPL39L, GOLT1A, GMFG, RNF4, LIG4, PDE8A, SLC25A46, GOLM1, CYTH2, PRC1, SLC3A2, RNF111, ZFYVE16, APPL2, TTI2, SLC35F2, KCTD9,
AK6, ITGAE, MARCHF5, VPS26A, SAR1B, GFPT1, DCTN4, TSG101, VBP1, PEX19

Set: CRCGN017_MCF10A.WT.HP_24H:K12
wortmannin 1.11 um perturbation at 24 h in MCF10A.WT.HP (Carcinogenome)
